Organism: Homo sapiens
Source: Enrichr library LINCS L1000 Chem Pert Consensus Sigs
Set type: genes differentially expressed after treatment with a drug or compound
Resource: https://maayanlab.cloud/sigcom-lincs/#/Download

Up-regulated or higher (249):
HACD1, KIF14, CDC42EP3, POSTN, PLK1, STXBP2, SLC39A6, CDKN2A, GNG5, PEBP1, SERPINB2, RAD23B, SPINK5, PTGDS, SECTM1, AOX1, FHL1, CCN1, BCHE, CCDC85B, SLC4A4, EBNA1BP2, CAP2, ENPP1, CHEK1,
MMP1, DDHD2, OXTR, LEF1, SH3BGRL, EREG, TMEM47, MT1F, LEFTY1, DMD, HBB, RPA2, NAT1, SNX10, TPM4, KRT17, METRN, MOXD1, GTF3A, PODXL, MAMLD1, TPM1, CXCL12, CCNB1, TSPAN4,
L1TD1, BHLHE40, CLIC3, ADAMTS1, CD200, PGAM1, PTX3, PLBD1, OPN3, IFRD2, DLGAP5, CRIP1, GOLT1B, HIGD1A, IL1RN, NUAK1, TNNT1, DIMT1, PDLIM3, PRR16, STXBP3, ZYX, PPA1, EVI2A, PLEKHB1,
S100A8, MYLK, TCL1A, ACOT9, SCG5, CD9, YWHAE, KLK6, TMEM158, RHOB, ALDH1A2, F13A1, JCHAIN, LYPLA1, WT1, COTL1, HSBP1, PJA2, TSPAN3, CDC20, IL7R, RNASE6, GZMB, CAP1, MT1E,
SAMHD1, LMNB1, TFPI2, COL9A3, LIN28A, BIRC2, CPVL, HSPB8, VAMP8, BIRC5, PRKAG2, HMMR, RHBDF2, FAIM, MCAM, CAPZA2, PUF60, CSRP1, PLA2G2A, PCP4, S100P, PLPBP, CRYAB, ECM1, SCUBE2,
FOS, LAPTM5, ACYP2, PAK4, GNLY, HOPX, ILK, POLE2, CD8A, NDC80, SSBP2, MAL, PHLDA1, PLAT, FOSL1, TFF1, TRAPPC3, RELB, EMP3, MICAL2, PTGIS, FABP7, VCAN, DNAJC1, RUVBL1,
UCHL3, FAM171A1, DES, HS2ST1, MARCKSL1, TIMM17A, SERPINB9, POLB, PXMP2, ARPC1B, ITGA5, GPR183, NSG1, HEY2, COL4A6, DUSP3, GAS1, IER3, TYRP1, TLE4, ACTR3, RNF11, MSLN, KRT14, FKBP1B,
DSTN, ESR1, KRAS, KRT23, SERPINI1, GPM6B, SELL, GJA1, RASGRP2, KCNE4, TUBB6, KRT5, PIK3CD, GLIPR1, RUBCNL, CD69, PPIF, CLDN3, CTSC, CX3CR1, TPST2, CA12, SH3BGR, FGFR3, GZMK,
JUN, ENC1, CNN1, PEA15, SDC2, CRYZ, RAB11FIP1, SPAG6, AURKA, ODC1, CDC42, ZNF395, THBS1, S100A12, DNAJA3, VDAC1, NME7, SPHK1, CD14, PSRC1, GSTO1, SNCA, LYZ, SLC39A8, EPYC,
LSM1, KPNA4, CHRNA9, TUBB2A, ENDOD1, SERPINF1, PDLIM7, GRB14, ITGB7, CRIP2, ZFP36L1, PRKACB, PNO1, TUBA1A, CCL5, XRCC4, MT1M, GYG1, SSBP1, DIPK1A, KIF20A, TFAP2C, SKP1, MYBL1

Down-regulated or lower (240):
DENND2D TTC3 CES1 PDGFD DDIT3 FNDC3B SNRNP70 ASCC2 RPS5 TNFSF10 TRIB3 ABCG1 IGFBP5 SLIT2 SEL1L GSTA1 FAM111A AKR1B1 KDM3A RADX CLC SGCE APLP2 UCP2 CPA3
AMPD3 NUMA1 CPD ATP5MC2 BEX3 DENND4C ITSN2 ARFGAP2 TBC1D2B ATAD2 AKR1C3 ENO2 IL1R1 SHOX2 TP63 ATP1A1 SULT1C2 KHDC4 ARMCX6 COL14A1 KMT2A PCSK5 ASNS LBH PNN
CFH CCNL1 SFTPB ATP9A PPARG ABCA5 SIGLEC15 SUOX FBLN1 HSPA1A DBI CLN3 DCAF16 GRWD1 MET CRYBG3 G0S2 WDR7 SFRP4 ROBO1 SCPEP1 EHMT2 SLAMF1 OGT ZBED5
ANKRD10 GNA11 MAFB TUG1 FOXK2 COL1A2 HMOX1 KCNK3 TOX ADGRG1 SLC7A7 SPINK1 MED12 RBM6 ALDH3A1 ST3GAL5 TMC5 TOP2A SLC48A1 CCNE2 LPCAT1 MORC4 NPIPA1 ABCC1 SLC38A6
LGR5 SLC25A6 ABCF3 CHGA ITM2A PGD STC2 ADAR PLPP3 SMARCA1 DEPP1 SERPINE2 MDK PEG10 ECHDC2 ARAP1 SLC26A2 LGR4 MGP ID2 AMDHD2 SCG2 ENAH IDH1 ARGLU1
TNFAIP2 DDIT4 CD40 HMBOX1 TSPAN8 ABCC3 OGA MAGEA6 FIS1 BMP2 AKR1C2 GSDMB RSRP1 ZBTB20 HLA-B SNAP25 MLLT11 CLK2 SERF2 SSR4 SCML1 SFTPA2 BTN3A1 GATA2 ANO1
ACADVL SLC37A4 GALNT3 CCNL2 MXRA5 NISCH TRIM16 IRF9 COL3A1 FBXL12 GOLGA8A RND3 MOAP1 TCEAL9 ZBTB35 DLX5 ME1 TRIO CDK5RAP3 SLC12A7 ALG13 ASPH OSMR STAT1 IFI44L
ACSL1 ARHGEF12 MSX1 TXNRD1 PIK3C2B NUSAP1 GCLC NKTR NARF PIK3R3 CD44 EIF2AK1 SLC23A2 RUFY2 TARBP1 RUFY3 MYH10 CHKA DROSHA SLC3A2 CILP AKR1B10 TENT5A VEGFA FABP4
PRPF8 TCIM GSTM2 CD99 SERTAD2 ARMCX3 ZKSCAN1 PIR SPEN HTR3A CYB5A JUNB ABHD4 ASPN MAN2C1 VTCN1 COQ8A UBE3B PILRB WLS P4HB CHAC1 N4BP2L2 CYP1B1 BAMBI
ITPR3 LIMCH1 MAGEA3 AKAP12 PFKM ACSL3 NOTCH2NLA AKR1C1 GPATCH8 GABRE SRRM2 FBN1 PHKA2 RPL10 TFRC

Set: LY-2140023
